Organism: Homo sapiens
Source: Enrichr library LINCS L1000 CRISPR KO Consensus Sigs
Set type: genes differentially expressed after knockdown, knockout, mutation or overexpression of the named gene
Resource: https://maayanlab.cloud/sigcom-lincs/#/Download

Up-regulated or higher (248):
ABCA8, ABCG2, ACE2, ACKR4, ADAMTS5, ADAT1, ADO, AGTR1, AHCY, ALDOB, ANGPT2, ANXA13, ANXA3, AOC1, AREG, ARL14, ASPA, ATG2B, ATP1B3, BANK1, BAZ2B, BHLHE41, BOP1, CA2, CAPN3,
CASP10, CCNB1, CD1D, CD200, CD40, CD69, CDH17, CEACAM8, CENPE, CFTR, CHEK1, CLC, CLIC5, CLNS1A, CLTB, CNDP2, COLEC12, CPSF1, CREB5, CTBP2, CTSG, CXCL11, CYC1, CYFIP2, CYP4F3,
DAPK1, DDX21, DDX42, DEGS1, DIPK1A, DMXL1, DUSP6, DYNC1H1, DZIP1, E2F2, EDNRB, EEF1D, EFNB2, EGR2, EGR3, EIF1AY, ENPEP, ENPP2, ENPP4, ERBIN, F2RL1, FA2H, FAM111A, FCGBP, FLNB,
FOSL2, FOXG1, FOXO1, GAB2, GATA6, GCG, GINS1, GOLGA8H, GPAA1, GPR183, GRN, GSDMB, GSPT2, GULP1, HAS2, HAUS3, HBEGF, HEPH, HEXB, HGF, HOXB7, HSD17B14, HSPA9, HSPD1, IDH3B,
INAVA, ITGA4, ITGAM, IVNS1ABP, JCHAIN, KCNN2, KCTD12, KDM6A, KLHL41, KLK5, KLK6, KLK7, KRT20, LAPTM4B, LDOC1, LGALS2, LGALS4, LGR5, LRRC2, MAF, MATN2, MBOAT7, MCAM, MCM2, MCM5,
MCM6, MEP1A, MGAM, MICAL3, MME, MMP8, MPPED2, MS4A3, MSANTD2, MSL1, MTDH, MTMR11, MTR, MUC2, MYH9, MYRF, NECTIN3, NES, NOP56, NOTCH1, NPIPB3, NR5A2, NRIP1, NSG1, NVL,
OGT, OLFM4, ORC1, OXTR, P2RY14, PAK1, PBLD, PCK1, PCLAF, PCNA, PDGFD, PDLIM5, PFKP, PGF, PLAAT3, PLAGL1, PLEK, PNLIPRP2, PNMA2, POF1B, PPP1R16B, PPP1R9A, PPP3CA, PRG2, PRKCA,
PRKD1, PRSS3, PRTN3, PTGDR, PTGER4, PUF60, QPCT, RAPGEF4, RASSF2, RBM26, REG1A, REG1B, REG3A, RGS1, RNASE1, RNASE2, RPS4Y1, RSF1, SACS, SALL1, SCGB1D2, SCGB2A1, SCRIB, SCUBE2, SELL,
SEMA6A, SI, SLC12A2, SLC13A1, SLC16A4, SLC26A3, SLC39A4, SLC3A1, SLC3A2, SLC4A4, SLC67A1, SLC75A1, SLC7A1, SLC7A5, SMAD3, SMC1A, SPATA20, SPINK1, SPRED2, SRC, SST, ST14, STK26, STON1, SULT1C2,
TAC1, TACC1, TCN1, TCTA, TFF1, TIMM22, TM4SF20, TMEFF1, TNFAIP8, TPD52, TPM2, TSPAN8, TYMS, UBA1, UBA6, UGT2B17, VAT1, VDAC1, VEGFA, VNN1, WDR6, WT1, ZEB2

Down-regulated or lower (245):
A2M, ABCA3, ABLIM1, ACTL6B, AFP, AGT, AHSG, AK1, AK4, AKR1C1, AKR1C2, ANGPTL8, ANXA6, APOA2, APOC2, AQP3, ARHGEF3, ASCL1, ASGR1, ASH2L, BAMBI, BAX, BPIFA1, C1S, C3,
C4BPA, CACNA2D2, CALB2, CCNB2, CD52, CD58, CD59, CD9, CDC42, CDK14, CEMIP, CETN2, CFB, CHI3L2, CHRDL1, CIAO3, CKB, CLU, CNN3, COBL, COG2, COL2A1, COPS7A, CP, CRMP1,
CSRP2, CST6, CXCL1, CXCL8, DHDDS, DHRS2, DLK1, DLST, DNAJB9, DNAJC12, DNAJC7, DUSP1, DUSP9, EIF5A, ELN, EMP1, ETHE1, F3, FBLN1, FGFBP1, FGG, FOXC1, FST, FXYD3, GLTP,
GLUL, GNG11, GPC3, GPRC5A, GPSM2, GPX1, GRIA2, GSTA4, GTPBP8, HAMP, HIRA, HLA-C, HMGCS1, HOPX, HS2ST1, HSD17B6, IDH2, IFITM1, IFT20, IGFBP4, IGFBP5, IKBKE, IL1RN, IL7R, INSL3,
ISG20, ISOC2, ITGAE, ITIH2, KAZN, KRAS, KRT13, KRT15, KRT17, KRT19, KRT23, KRT5, KRT7, LBH, LCN2, LEPROT, LHFPL6, LIMCH1, LMO3, LMO4, LPAR6, LSM1, MAOA, MAOB, MAX,
MFAP4, MGP, MGST3, MMP14, MMP7, MOCOS, MPC1, MRPL40, MRPS18B, MSMO1, MT1E, MT1X, NDFIP1, NDRG2, NDUFA6, NDUFB5, NEBL, NFIC, NNMT, NPTX2, NPTXR, NRIP3, NSG2, NTRK2, NUAK1,
NUPR1, OLFM1, ORM1, OS9, OSMR, P2RX5, PCLO, PCSK1, PCSK6, PEG10, PEX5, PGD, PID1, PITPNC1, PLAAT4, PLK1, PLPP3, PPP1R3C, PPP2R5E, PRDX2, PRPS1, PSMD10, RAC3, RAD23B, RBM3,
RBP1, RBP4, RGCC, RGS10, RHCG, RHOB, RHOBTB3, RMND1, ROBO1, S100A2, S100A7, S100A8, S100A9, SAA4, SCEL, SCGB1A1, SDC2, SERP1, SERPINA3, SERPINA5, SERPINB1, SERPIND1, SERPINE2, SERPINF1, SERPING1,
SFRP4, SFTPC, SFTPD, SIX1, SLC1A3, SLC6A14, SLPI, SMAP1, SNAP25, SORBS2, SOWAHC, SPRR1A, SPRR2B, SPRR3, SPTSSA, ST6GAL1, STEAP3, STK39, SUB1, SUSD4, SYT1, TAF15, TAGLN3, TF, TGFA,
TGM2, THBS4, TIMP3, TM4SF1, TMEM45A, TMT1A, TNC, TNFAIP3, TRH, TRPS1, TULP3, TXNDC9, UNC50, UQCRH, VAMP8, VRK3, VSNL1, VTN, WFDC2, WSB2

Gene set: NIM1K
